Gene list: PP-110
Species: Homo sapiens
Database: Enrichr library LINCS L1000 Chem Pert Consensus Sigs
Set type: genes differentially expressed after treatment with a drug or compound
Resource: https://maayanlab.cloud/sigcom-lincs/#/Download

Up-regulated or higher (244):
A2M, ABCA1, ABCG1, ABL1, ACKR3, ADAMTS5, ADD3, AKR7A2, ALDH6A1, ANKRA2, APOD, APOLD1, ARMCX1, ARMCX2, ASPM, ATF2, ATG14, ATP9A, AUH, BASP1, BAZ2B, BBS1, BDH2, BNIP3L, BRD8,
BSG, BTBD3, BTG1, BTN3A1, C1R, C1RL, C1S, C2CD5, CA11, CA12, CALCOCO1, CAMLG, CBLB, CBX7, CCDC28A, CCNG1, CCNG2, CDC25B, CDK19, CDKN1B, CDKN2C, CEBPD, CFB, COL3A1, CPS1,
CRABP2, CREBL2, CSGALNACT1, CST3, CST7, CTSG, DDB2, DEPP1, DEPTOR, DHX40, DNAJC12, EAPP, EFNA1, EIF4B, EPHX1, ERBB4, EXPH5, EZH1, FABP4, FAM8A1, FAXDC2, FBXO34, FNBP1, FOXN3, FOXO1,
FOXO4, FRAT1, GABARAPL1, GAS1, GBP2, GLUL, GNAS, GOLGA8A, GOLGA8H, GOLPH3L, GPR37, GPSM2, GPX4, GRN, GUSB, HBP1, HDAC5, HDAC6, HECA, HLA-B, HMG20B, HMGB2, HMGN3, HNMT, HSD17B11,
IFITM1, IGBP1, IGF1R, IGFBP4, IGFBP5, IMPA2, ING4, IRF2, IRS2, ITPKB, JADE2, JUP, KCTD3, KDM3A, KIF20A, KLF9, KLHDC2, KLHDC3, KLHL24, KRAS, LANCL1, LETMD1, LMBRD1, LPIN2, LRIG1,
LUM, LXN, MAGEF1, MAP2K5, MARCKS, MFAP5, MGP, MINDY1, MPST, MTUS1, MXI1, MYO6, NAV2, NBR1, NCOA2, NDC80, NFIL3, NID2, NIPSNAP2, NKG7, NNMT, NOP53, NR1D2, NUMA1, NUPR1,
OBSL1, ORAI3, OSBPL1A, PAN2, PBX1, PBXIP1, PCMTD2, PDCD4, PDGFD, PDK2, PEG10, PGRMC2, PHF21A, PHF3, PHIP, PHLPP1, PIGT, PIK3IP1, PKIG, PKP4, PLAAT4, PLCB1, PLCB4, PLEKHA5, PLPP2,
PLSCR4, PNMA2, PNRC1, PPP2R5C, PROM1, PSIP1, PSMG2, PSRC1, PTCH1, PTGIS, PTPRA, RAB40B, RAD21, RALBP1, RARRES1, RASGRP1, RB1CC1, REPIN1, RETREG2, RHOBTB1, RNF5, RNMT, RPL36, S100A8, SALL2,
SCD5, SCNN1A, SCPEP1, SELENOP, SFRP1, SH3BGRL, SLC35E2B, SOD2, SOX4, SPRY1, STAG2, STON1, SYF2, SYT17, TBL1X, TESC, TFPI, TGIF1, TLE2, TMCO6, TMEM59, TMT1A, TMX4, TNFAIP6, TNFSF10,
TNKS, TOP2A, TST, TXNIP, VGLL4, VPS51, WDR19, WDR45, WDTC1, WEE1, WIPI1, YPEL1, YPEL5, ZIC1, ZMYM3, ZNF277, ZNF395, ZNF451, ZNF580

Down-regulated or lower (243):
GCH1, ATF3, AMD1, PPP1R15A, BHLHE41, ACP5, PTRH2, TRA2B, BYSL, PSMD12, CTPS1, RGS4, ACTN1, CACYBP, RPF1, TUBB6, HSPA5, EAF2, CDKN1A, ATG101, G0S2, PPIF, ENC1, NOP16, CCND1,
ZNF593, NUP58, PLEK2, SQLE, KLF6, EPHA2, DHRS2, JUN, UCHL3, INHBA, MSMO1, UTP11, CDC42SE1, EGR3, ALCAM, EIF5A, EXOSC4, CA2, RAB32, DLX2, PUM3, NXT1, ATP6V1D, SERPINE2, DNAJC6,
SPHK1, MRTO4, HMGCS1, NOC3L, SERPINE1, HNRNPAB, S100A2, PDCD11, PLAUR, ITGA6, FABP1, NAA15, EREG, AKAP12, UBE2G2, TFRC, MAT2A, TNFRSF12A, PLK2, NME1, GLRX3, HSPH1, ARPC5L, BOP1, MYBL1,
JMJD6, PHLDA2, TSC22D2, EIF4G1, PXN, GADD45A, LCP1, UBE2N, EBP, MCL1, ASNS, EBNA1BP2, FOSB, RIOX2, BAG2, INSIG1, RRP15, DDX39A, NIP7, EMP1, CCL2, TGFA, SCG5, NKX3-1, GRWD1,
TSLIG3A, DNAJB1, PNP, CORO1C, TSR1, CKS2, MICAL2, GEM, CDC6, CCR2, KCTD5, MX1, NOLC1, RRS1, MCM10, UFD1, SH2B3, MRPL42, PKIA, IDI1, RAB5C, PAK1IP1, CHORDC1, HMOX1, HSPA1A,
TIPIN, MAFG, RAN, UPP1, HSPA8, FOSL1, PDXK, CSTA, UTP14A, DUSP7, GSPT1, PPRC1, PNO1, L1CAM, PLAU, DTL, DUSP6, SFPQ, TM4SF1, HSPA4L, CD52, WSB2, SLC25A32, TUBB2A, HIGD1A,
HSPA6, LYZ, ACOT7, EFNB2, SRSF7, PEA15, DUSP14, PFDN2, LRRC59, IFI27, G3BP1, ADM, SRM, EIF3J, ATP6V0B, CCT2, UTP18, EIF4EBP1, RANBP1, DHCR24, TIMM17A, DUSP5, HK1, NR4A1, EIF5,
CRLF3, PDSS1, CCDC86, NDUFAF4, GLS, HSP90AA1, CCT5, ODC1, HPCAL1, CYCS, MYC, SDF2L1, BHLHE40, NOP56, KLF10, GPRC5A, EGR2, DKK1, MALL, POLR3G, GLRX2, BAG3, MAK16, GABPB1, POPDC3,
ID1, HBEGF, HSPD1, BTG3, DUSP2, NAGK, NETO2, F2RL1, DUSP3, LIF, ABCE1, EEF1A2, SLC2A1, HSPE1, DDX21, GCLM, LEF1, SLC31A1, DNAJA1, TBX3, GADD45B, SRPRB, STEAP1, JPT1, IL13RA2,
SLC20A1, GLIPR1, SELENOT, STK17A, STIP1, PSMD1, DLK1, RPP40, YRDC, ANPEP, IDH3A, TIGAR, GRPEL1, KRT19, CXCL8, CDC25A, PHLDA1, PMAIP1
